# brompheniramine

Organism: Homo sapiens
Source: DSigDB
Evidence: expression signature from Connectivity Map microarrays

Up in PC3 cells (4):
CXCL8, DNAJB9, IL6, SCAMP1
